Organism: Homo sapiens
Source: Harmonizome dataset CMAP Signatures of Differentially Expressed Genes for Small Molecules
Set type: small molecule perturbation
Association: gene-small molecule associations by differential expression of gene following small molecule perturbation
Measurement: gene expression by microarray

Increased expression (99):
- SLC7A1 (solute carrier family 7 member 1)
- GALR3 (galanin receptor 3)
- HSPA6 (heat shock protein family A (Hsp70) member 6)
- APOL6 (apolipoprotein L6)
- CLTA (clathrin light chain A)
- LDLRAD4 (low density lipoprotein receptor class A domain containing 4)
- CD209 (CD209 molecule)
- KHSRP (KH-type splicing regulatory protein)
- H2BC4 (H2B clustered histone 4)
- CDC25C (cell division cycle 25C)
- KLHL29 (kelch like family member 29)
- BAZ2A (bromodomain adjacent to zinc finger domain 2A)
- NDRG2 (NDRG family member 2)
- DOK4 (docking protein 4)
- PAX8 (paired box 8)
- LOC100286895 (cell division cycle 27 homolog pseudogene)
- FBXW10B (F-box and WD repeat domain containing 10B)
- TBC1D17 (TBC1 domain family member 17)
- HEMK1 (HemK methyltransferase 1, mitochondrial release factors N(5)-glutamine)
- RGS12 (regulator of G protein signaling 12)
- UNC5B (unc-5 netrin receptor B)
- SLC14A1 (solute carrier family 14 member 1 (Kidd blood group))
- FBXO4 (F-box protein 4)
- HGF (hepatocyte growth factor)
- RUNX3 (RUNX family transcription factor 3)
- MFGE8 (milk fat globule EGF and factor V/VIII domain containing)
- GALR2 (galanin receptor 2)
- LILRA1 (leukocyte immunoglobulin like receptor A1)
- DMRT1 (doublesex and mab-3 related transcription factor 1)
- KCTD17 (potassium channel tetramerization domain containing 17)
- CDKAL1 (CDKAL1 threonylcarbamoyladenosine tRNA methylthiotransferase)
- ETV5 (ETS variant transcription factor 5)
- UTS2 (urotensin 2)
- HECW1 (HECT, C2 and WW domain containing E3 ubiquitin protein ligase 1)
- ICA1 (islet cell autoantigen 1)
- IL23A (interleukin 23 subunit alpha)
- HOXA10 (homeobox A10)
- SLC6A20 (solute carrier family 6 member 20)
- OGA (O-GlcNAcase)
- ABCA1 (ATP binding cassette subfamily A member 1)
- TBL2 (transducin beta like 2)
- MS4A6A (membrane spanning 4-domains A6A)
- POLR2J4 (RNA polymerase II subunit J4 (pseudogene))
- B4GALT1 (beta-1,4-galactosyltransferase 1)
- TNFRSF13B (TNF receptor superfamily member 13B)
- LINC00312 (long independently transcribed non-coding RNA 312)
- TCTN1 (tectonic family member 1)
- AGRP (agouti related neuropeptide)
- DMP1 (dentin matrix acidic phosphoprotein 1)
- CD79B (CD79b molecule)
- SOX5 (SRY-box transcription factor 5)
- ATAD5 (ATPase family AAA domain containing 5)
- USP46 (ubiquitin specific peptidase 46)
- TRIM2 (tripartite motif containing 2)
- ERP44 (endoplasmic reticulum protein 44)
- IL33R (interleukin 33 receptor)
- WHRN (whirlin)
- EXTL3 (exostosin like glycosyltransferase 3)
- PTPN11 (protein tyrosine phosphatase non-receptor type 11)
- RALGAPA1 (Ral GTPase activating protein catalytic subunit alpha 1)
- CACNA2D1 (calcium voltage-gated channel auxiliary subunit alpha2delta 1)
- AGMAT (agmatinase (putative))
- TGM2 (transglutaminase 2)
- HOMER3 (homer scaffold protein 3)
- TUBA3C (tubulin alpha 3c)
- CDADC1 (cytidine and dCMP deaminase domain containing 1)
- ARHGEF12 (Rho guanine nucleotide exchange factor 12)
- EGR3 (early growth response 3)
- LMF2 (lipase maturation factor 2)
- HP1BP3 (heterochromatin protein 1 binding protein 3)
- IKBKE (inhibitor of nuclear factor kappa B kinase subunit epsilon)
- KERA (keratocan)
- MRAS (muscle RAS oncogene homolog)
- PLAAT2 (phospholipase A and acyltransferase 2)
- HPX (hemopexin)
- SSPN (sarcospan)
- EFNA3 (ephrin A3)
- SYBU (syntabulin)
- ALS2CL (ALS2 C-terminal like)
- NDUFA2 (NADH:ubiquinone oxidoreductase subunit A2)
- SIRPA (signal regulatory protein alpha)
- FGF18 (fibroblast growth factor 18)
- THAP3 (THAP domain containing 3)
- LHX2 (LIM homeobox 2)
- PTHLH (parathyroid hormone like hormone)
- PART1 (prostate androgen-regulated transcript 1)
- PKD2L2 (polycystin 2 like 2, transient receptor potential cation channel)
- ISG20 (interferon stimulated exonuclease gene 20)
- CXADR (CXADR cell adhesion molecule)
- ATF7IP (activating transcription factor 7 interacting protein)
- APBA2 (amyloid beta precursor protein binding family A member 2)
- WDR91 (WD repeat domain 91)
- H2AC14 (H2A clustered histone 14)
- RTEL1 (regulator of telomere elongation helicase 1)
- CCNP (cyclin P)
- SRCAP (Snf2 related CREBBP activator protein)
- LRRN3 (leucine rich repeat neuronal 3)
- CALCR (calcitonin receptor)
- HTR1F (5-hydroxytryptamine receptor 1F)

Decreased expression (100):
- MTERF4 (mitochondrial transcription termination factor 4)
- CLMN (calmin)
- RNF31 (ring finger protein 31)
- HTR1E (5-hydroxytryptamine receptor 1E)
- KLHL12 (kelch like family member 12)
- RNASEL (ribonuclease L)
- BCORL1 (BCL6 corepressor like 1)
- SPINK5 (serine peptidase inhibitor Kazal type 5)
- STON1 (stonin 1)
- ZNF767P (zinc finger family member 767, pseudogene)
- GCHFR (GTP cyclohydrolase I feedback regulator)
- HOXB2 (homeobox B2)
- CYP26A1 (cytochrome P450 family 26 subfamily A member 1)
- ZNF205 (zinc finger protein 205)
- CLCN5 (Cl-/H+ antiporter 5)
- SUZ12P1 (SUZ12 pseudogene 1)
- LAMB3 (laminin subunit beta 3)
- KCNS1 (potassium voltage-gated channel modifier subfamily S member 1)
- CYP1A1 (cytochrome P450 family 1 subfamily A member 1)
- PLEKHO2 (pleckstrin homology domain containing O2)
- ACADSB (acyl-CoA dehydrogenase short/branched chain)
- ZC3H12A (zinc finger CCCH-type containing 12A)
- PDE6C (phosphodiesterase 6C)
- CEP97 (centrosomal protein 97)
- QTRT1 (queuine tRNA-ribosyltransferase catalytic subunit 1)
- SCAI (suppressor of cancer cell invasion)
- INF2 (inverted formin 2)
- MFSD11 (major facilitator superfamily domain containing 11)
- ENTPD7 (ectonucleoside triphosphate diphosphohydrolase 7)
- DAPK3 (death associated protein kinase 3)
- SETD1A (SET domain containing 1A, histone lysine methyltransferase)
- C3orf52 (chromosome 3 open reading frame 52)
- ZDHHC11 (zDHHC palmitoyltransferase 11)
- APLP1 (amyloid beta precursor like protein 1)
- IDI2-AS1 (IDI2 antisense RNA 1)
- LSM14B (LSM family member 14B)
- CHAC1 (ChaC glutathione specific gamma-glutamylcyclotransferase 1)
- FRAT1 (FRAT regulator of Wnt signaling pathway 1)
- NFE2L3 (NFE2 like bZIP transcription factor 3)
- GTF2A1 (general transcription factor IIA subunit 1)
- FAM169A (family with sequence similarity 169 member A)
- ADM (adrenomedullin)
- OR7E156P (olfactory receptor family 7 subfamily E member 156 pseudogene)
- NOL12 (nucleolar protein 12)
- CCNO (cyclin O)
- POLA1 (DNA polymerase alpha 1, catalytic subunit)
- LRIG1 (leucine rich repeats and immunoglobulin like domains 1)
- ASH1L (ASH1 like histone lysine methyltransferase)
- SAYSD1 (SAYSVFN motif domain containing 1)
- MRPS18C (mitochondrial ribosomal protein S18C)
- MANBA (mannosidase beta)
- SFT2D2 (SFT2 domain containing 2)
- PEX26 (peroxisomal biogenesis factor 26)
- BIRC7 (baculoviral IAP repeat containing 7)
- KLF7 (KLF transcription factor 7)
- FURIN (furin, paired basic amino acid cleaving enzyme)
- KLHL21 (kelch like family member 21)
- ARID3B (AT-rich interaction domain 3B)
- MEIS1 (Meis homeobox 1)
- SDC3 (syndecan 3)
- FBXL6 (F-box and leucine rich repeat protein 6)
- BTD (biotinidase)
- FAM120C (family with sequence similarity 120 member C)
- FBXO31 (F-box protein 31)
- CNKSR1 (connector enhancer of kinase suppressor of Ras 1)
- SYCP2 (synaptonemal complex protein 2)
- JMJD4 (jumonji domain containing 4)
- PRICKLE3 (prickle planar cell polarity protein 3)
- WDR7 (WD repeat domain 7)
- BAP1 (BRCA1 associated deubiquitinase 1)
- MBTPS2 (membrane bound transcription factor peptidase, site 2)
- LMCD1 (LIM and cysteine rich domains 1)
- TGFBI (transforming growth factor beta induced)
- KLHL25 (kelch like family member 25)
- KLHL28 (kelch like family member 28)
- LENEP (lens epithelial protein)
- NIPAL2 (NIPA like domain containing 2)
- PLCB3 (phospholipase C beta 3)
- LYPD1 (LY6/PLAUR domain containing 1)
- TBL1XR1 (TBL1X/Y related 1)
- GNG4 (G protein subunit gamma 4)
- PLA2G15 (phospholipase A2 group XV)
- EMSY (EMSY transcriptional repressor, BRCA2 interacting)
- TRPM4 (transient receptor potential cation channel subfamily M member 4)
- MYO1F (myosin IF)
- ASAP1-IT1 (ASAP1 intronic transcript 1)
- ASPHD1 (aspartate beta-hydroxylase domain containing 1)
- SGTA (small glutamine rich tetratricopeptide repeat co-chaperone alpha)
- TARP (TCR gamma alternate reading frame protein)
- CRELD1 (CRELD disulfide isomerase 1)
- SPRY2 (sprouty RTK signaling antagonist 2)
- TTC33 (tetratricopeptide repeat domain 33)
- WDR4 (WDR4 tRNA N7-guanosine methyltransferase non-catalytic subunit)
- TSPAN2 (tetraspanin 2)
- SLC22A4 (solute carrier family 22 member 4)
- KLK5 (kallikrein related peptidase 5)
- RNF2 (ring finger protein 2)
- HOXA4 (homeobox A4)
- SLC20A2 (solute carrier family 20 member 2)
- ARR3 (arrestin 3)

Set: scopoletin-6510
